# BRD-K43620258_3,5-dichloro-2-hydroxy-N-(2-methoxy-5-phenylphenyl)benzenesulfonamide_HCC515_24.0_h_80.0_um

Organism: Homo sapiens
Source: Harmonizome dataset LINCS L1000 CMAP Signatures of Differentially Expressed Genes for Small Molecules
Set type: small molecule perturbation
Association: gene-small molecule associations by differential expression of gene following small molecule perturbation
Measurement: gene expression by L1000 assay

Increased expression (84):
1060P11.3 AARS1 AREG ARHGEF2 ARMCX1 ARMCX3 ASNS ASS1 ATF3 ATF4 CARS1 CCPG1 CD163 CD52 CD55 CD9 CDKN1A CEACAM6 CEBPG CFD CRIP1 CRISP3 CTSL CXCL2 CXCL3
DCLK1 DDIT3 DDX10 DNAJB9 DUSP5 FABP4 FOSL1 G0S2 GARS1 GFPT1 GRB10 H2AC6 HMOX1 HNRNPH1 IFRD1 ISG20 JAG1 KLF4 LDLR MAFF MAOA MAP1B MAP1LC3B MARS1 MIR22HG
N4BP2L2 NFE2L1 NPC1 PCK2 PDGFA PHLDA1 PRUNE2 PSAT1 PYCR1 RABAC1 RELB RPS4Y1 SARS1 SDCBP SFN SH3BGR SLC3A2 SLC7A11 SPARCL1 STK39 TARS1 TIPARP TPBG TPP1 TRIB3
TSC22D3 TXNRD1 UCHL1 UFM1 UPP1 WARS1 WDR45 WIPI1 ZFP36

Decreased expression (200):
SLBP, FGFR3, RFC4, CCND3, CDT1, C3, SMAD6, EMP2, FOXM1, KIF11, POLE2, NCAPD2, KIFC1, CCNB2, RACGAP1, MCM5, CDK1, TMEM97, BUB1B, MCM6, TPX2, MEIS1, SPAG5, KPNA2, MCM2,
CDC7, PIK3C2B, HACD3, ORC6, GLO1, PRPS2, POLA1, MATN2, FBLN5, RAD54L, SUV39H1, TMPO, KIF18B, GTSE1, SNRPB, MELK, JPT1, PRIM1, ASPM, RANBP1, MYBL2, NEK2, CCNE2, NR2F1, STMN1,
FANCI, PRC1, VRK1, E2F8, MCM3, VCAN, DHFR, RFC5, TK1, DNA2, CCNF, TTR, ID1, RNASEH2A, SMC2, SPDL1, WT1, PLK1, SRSF7, RRM1, NUSAP1, ATAD2, RFC3, RAD51AP1, MCM4,
KIF20A, CENPA, HAT1, BARD1, GINS3, GINS4, LAMP5, FAM111A, GINS2, DTL, HJURP, CFI, ITM2A, ESPL1, KNTC1, QPRT, PBK, TMEM106C, NCAPH, TSPAN8, SKP2, NUP107, AURKB, BRCA1, SMC4,
BUB1, LMNB1, ID2, DDX11, TUBG1, POLD1, UNG, ASRGL1, DCK, HELLS, NOP56, IGFBP3, CSRP2, RRM2, POLA2, NEMP1, AURKA, TIMELESS, CDC6, CENPN, CALD1, H2AZ1, CARHSP1, NEIL3, WNT5A,
CENPF, CDKN2C, TRIP13, FAT1, NR2F2, PCLAF, LY6E, CENPU, SHCBP1, TUBB, CCNA2, VAV3, MKI67, PRSS23, GAS1, DLGAP5, MTHFD1, DSCC1, MCM7, PIK3R1, TFRC, LAPTM4B, H2AX, CSE1L, ZWINT,
GINS1, HMMR, NUP85, RAD51, PEBP1, EXO1, TMSB15A, RBBP4, RFC2, PLK4, TMEM14A, CPS1, DEFB1, CD320, TROAP, CENPM, KIF15, HMGB2, GMNN, FEN1, TTK, SDC2, CHAF1A, HPGD, H4C3,
CEP55, BIRC5, CDC25A, PCNA, CDC45, ASF1B, CDCA3, NCAPD3, MAD2L1, SOX4, RAD54B, NUP210, TOP2A, MCM10, CDK2, TACC3, SPC25, TYMS, TMEM109, CCL2, POLE, NCAPG2, DNMT1, HADH, NCAPG
